LJP007 A375 24H-GSK-1059615-10
Homo sapiens, Enrichr library LINCS L1000 Chem Pert

Set type: genes differentially expressed after treatment with a drug or compound
Resource: https://clue.io/

Up-regulated or higher (93):
CD55, BEX1, COL10A1, CLEC11A, DOCK9, DDIT3, DARS1, ARMCX2, SULF1, KDM5B, NPDC1, EAPP, FGG, GAB2, MXRA5, SPRY1, FOXO4, HDLBP, HDAC6, EYA2, COPA, PNRC1, CREB3L1, LRIG1, HTATIP2,
CRISP3, PILRB, PNKP, KRT19, XIST, N4BP2L2, MAGED1, NUPR1, P2RX4, COMP, DNAJB2, NAV2, STK38L, WDR45, SLC35E2B, MUC5B, SULT1A1, RALGDS, SSPN, ISLR, CDC50B, ATF4, PEG3, MLPH, IGBP1,
LOX, TMEM45A, WDTC1, GOLGB1, FAM8A1, FBXL7, SELENOP, LOC399491, H2BC12, CEMIP, PTP4A3, MEIS1, EIF4B, UFM1, ISG20, KLF5, CYP1B1, CADPS2, WIPI1, PHKA1, TENM4, TTC3, ARHGEF2, SEC31A, TENT5A,
STX1A, NIBAN1, ELN, COL1A1, GPATCH8, BTG2, NEAT1, LRRC15, NPC1, PRAF2, KDELR3, TBC1D9B, SLC16A6, HP, MFAP5, PFKL, YPEL5, RPS6KA2

Down-regulated or lower (98):
PCK1, IGL, FSTL1, S100A10, HSPD1, CDC20, TOP2A, ADIRF, S100A8, ID1, UBE2S, AMIGO2, TMX1, SEPHS1, TUSC3, CAV1, FSCN1, SLC16A1, S100A4, IL13RA2, HMGB2, PFKFB3, AKR1C3, CDC25A, FXYD2,
CARHSP1, ENO1, GINS2, MYCBP, H4C3, PODXL, SLC3A1, EFEMP1, ABCB1, HSPA1A, TMEM176B, KRT5, S100A6, GALNT14, RRAS2, CTNNAL1, TBL1XR1, TGFBR2, CRYAB, PDZK1, HPRT1, IFI27, ACLY, GINS1, TYMS,
AGTR1, LY86, HSPA14, HSPB1, RIN2, ANXA1, CYP3A5, DNASE1L3, RBM38, STMN1, SNRPG, ECI2, ZNF22, PKM, ABCG2, EPB41L2, ADISSP, CCDC86, CD14, HSPB8, ZMYM2, PGAM1, ID3, ANPEP, IGFBP7,
DHRS11, SRGN, PXMP2, FHL1, EPHA3, ALDOB, PCNA, COL4A2, FGF13, CAV2, CTSC, RPA3, PPP1R1A, PTGDS, VCAM1, RANBP1, MLLT11, TRIM14, POLE2, GPX3, SPARC, TUBG1, ARHGDIB
